Radiation Dynamic Repertoire Renal GSE153262 1
Homo sapiens, Enrichr library RNAseq Automatic GEO Signatures Human

Study: GSE153262
Set type: genes differentially expressed between conditions of a GEO RNA-seq study

Up-regulated or higher (250):
MYO9B, ME2, SHKBP1, C19orf38, SP140L, FMNL1, ZNF385A, TNFSF8, FYB1, PLCB2, CASP1, NCKAP1L, P2RY13, ARHGAP4, FGD2, SCIMP, PIK3R5, DNASE1, HEXD, JAK2, LRRC63, SLC25A35, SEC31B, COTL1, NINJ2,
DPYD, ZBTB24, FERMT3, HIVEP3, PPM1M, ADAM8, ANKRD44, TRAV38-2DV8, AC243687.1, BIN2, TRERF1, ARID3B, CCDC69, RP11-574K11.31, C11orf21, WAS, DOCK10, GRK6, SAMD9L, PTPN6, MYO7A, TCIRG1, ADA2, SH3KBP1, ARSA,
SNX20, TMPO, ABCC10, JAK3, RP5-966M1.6, CNTRL, CCR5, IL16, TRAPPC14, ANKRD13D, IL12RB1, RASAL3, GPR155, TTC31, ARHGAP45, ZNF687, EHBP1L1, PYHIN1, C2CD2L, TCEANC2, EMB, GALNT6, ACSF3, DGKQ, RFX5,
DOCK8, PARVG, EVI2A, AC093162.5, OAS2, ZNF142, PDE3B, DCK, RNF166, CD37, SMPD3, GBP5, CD53, POU2F2, LILRB1, SLC6A6, MYO1F, DNMT1, PHF12, ADAT2, MAST3, ICAM3, RABGAP1L, MBOAT1, WDTC1,
PRR5L, TMEM154, FRAT1, RIPK3, RP11-27I1.4, DENND4B, FAM157A, SAMHD1, IFFO1, RGS19, USB1, CD84, IL10RA, LCP1, GAB3, CYB5R4, TRAF3IP3, CYTH4, SP140, PRKACB, CEACAM21, CSF2RB, TNFSF13B, VNN2, MARCHF1,
DAPP1, SPN, KCNAB2, CSK, ATP13A1, RP11-274B21.2, PIK3CG, ST3GAL5, ATF6B, GMIP, FCRL6, CORO7, NBPF10, CORO1A, ADCY7, SH3BP1, CHFR, CLEC12A, ARHGAP30, PI4KA, FKBP15, MARK2, SIPA1, ABCA7, TSPAN32,
NBPF14, NAIP, ARHGAP15, WIPF1, TIAM1, MICB, VAV1, APOBR, GLIPR2, PAQR8, FNBP1, PRKX, PTGDR, DNMT3A, ZNF619, APOBEC3H, CCR2, TEP1, NDOR1, RGS18, PRKCB, ITGB2, AOAH, TMEM268, CYRIB,
TLR8, RP11-206L10.2, CHN2, PTPRC, FGD3, TLR1, ARHGAP27, RPS6KA1, GRK2, ZNF683, GGA3, PTPRJ, TACC3, SEPTIN6, ZBP1, TRPV2, XXBAC-BPG246D15.9, ADAP1, GPSM3, MINK1, SLC25A45, EVI2B, MR1, PHF19, IL17RA,
RSKR, UNC13D, P2RX7, PIK3CD, DOCK2, KDM2B, ABHD3, SELL, PIK3AP1, ATG16L2, CTD-2370N5.3, HACD4, TRPS1, CD38, RELL2, CRLF3, LRCH4, CD48, HCST, GCNT1, NDST2, CCDC88B, SIGLEC1, BMF, SLC12A9,
OTULINL, CASP5, LSP1, PPP6R1, SP110, CD244, NUP210, RCSD1, GVINP1, HCLS1, SLAMF6, PTPN22, GRIPAP1, CEP85, FBXO41, STARD5, RP4-742C19.12, GIMAP2, CSTA, CTC1, TPRG1, FAM78A, TMC6, NLRP2, SASH3

Down-regulated or lower (250):
ABCA3, ADAMTS1, ADCY1, ADCY6, ADRA1B, AFF2, ALDH7A1, APP, ARHGAP29, ARHGEF10, ARHGEF25, ARL4A, ARMCX1, ARMCX2, ASB9, ATF4, BAG3, BCAM, BEND7, BEX3, BMP1, BMPR1A, BTG3, C1orf198, C1QTNF1,
CACNB3, CAMTA1, CAVIN1, CBY1, CC2D2A, CDC42BPA, CDC42EP1, CDC42EP4, CDHR3, CDK16, CEP112, CFAP298, CFAP45, CIMAP1C, CKS2, CNKSR3, CNOT12, COL18A1, COL4A2, COL6A1, COL6A2, CRIP2, CSNK1E, CTNNAL1, CX3CL1,
CYB5D1, DCUN1D3, DEPTOR, DKK3, DNAJB1, DNAJB4, DPYSL3, DSTN, DUSP14, DUSP8, EBF4, EFNB1, EHD2, EIF4A3, ENTREP1, EPHA2, EPN2, EPS8, EVA1C, EXT1, FADS3, FAM171A1, FGD1, FGFR1, FJX1,
FKBP9, FOXL1, FZD7, GEM, GJC2, GLI2, GNAI1, GNG12, GNL1, GNL3, GNRH1, GPR176, GPRC5C, GRB10, GSTA4, GSTM3, GUCY1B1, HES4, HRH1, HSP90AB1, HSPA1A, HSPA1B, HSPB1P1, HSPG2, ID3,
ID4, IFT43, IFT57, IGFBP4, IGFBP7, IQCK, ISCA1, ISYNA1, ITPKC, JCAD, JUP, KCNJ12, KCNS3, KIF9, KLF5, KLHL29, LAMB2, LAPTM4B, LARGE1, LIMCH1, LMNA, LRRC1, LRRC49, LURAP1L, MAGED2,
MAGI2, MAP1LC3A, MAPK10, MARCKSL1, MED19, MEX3D, MICALL2, MLF1, MMP15, MOK, MORF4L2, MPP3, MSANTD3, MT1M, MTERF2, MYL9, MYO1C, MYO6, NACAD, NETO2, NLGN2, NXN, OVGP1, PAF1, PCDHGC3,
PCGF2, PDE9A, PDGFA, PDLIM1, PEG10, PHLDB1, PHLDB2, PKD2, PKIG, PLEKHA4, PLEKHH3, PLK2, PMEPA1, POFUT2, POLR1C, PPEF1, PPIC, PPP2CB, PTPRR, PXDN, RAB40B, RAB9B, RAI14, RASL11A, RBFOX2,
RBKS, RBPMS2, RGS16, RHBDF1, RHOC, RND3, RP11-96C23.11, RRAD, RRAS2, RTL8C, S100A16, S100A3, SBDS, SELENBP1, SELENOK, SEPTIN4, SEPTIN5, SERPINH1, SERTAD1, SGCE, SHC2, SHF, SLC16A2, SMARCA1, SNX33,
SOD3, SOX4, SP6, SPSB1, SRSF12, TAGLN2, TCEAL4, TCEAL9, TDRP, TENT5B, THBS2, TIPARP, TJP1, TLE1, TM4SF1, TMC4, TMEM132A, TMEM17, TMEM200C, TMEM44, TMEM47, TNFRSF19, TOB2, TP53INP2, TPBG,
TPM1, TPPP, TRIP10, TSC22D1, TSPAN6, TSPYL2, TTC19, TTC23, TUBB2A, TUBB4B, UACA, UAP1, UBE2E3, UBE2H, UBE2S, VASN, WARS2, WDR13, WDR19, WHR1, ZDHHC1, ZFYVE9, ZNF165, ZNF436, ZSCAN12P1
